# SCYL1 KD human GSE23103 sample 2440

Organism: Homo sapiens
Source: Enrichr library Gene Perturbations from GEO
Set type: genes differentially expressed after knockdown, knockout, mutation or overexpression of the named gene
Resource: http://www.ncbi.nlm.nih.gov/geo/

Up-regulated or higher (254):
ABCA1, ABCD3, ACP2, ACTBP9, ACTC1, ACTRT3, ADM, ADRA2A, ADRM1, AFP, AGAP2-AS1, ALPL, ANAPC2, AP3D1, ARHGDIA, ARL17B, ASAH2B, ATF3, BANF1, BHLHE40, BSG, C1QTNF2, C1QTNF6, C1S, C5orf24,
CA2, CARD8-AS1, CARNMT1, CCDC3, CCN1, CCN2, CCN5, CCT2, CEBPZOS, CENPB, CENPT, CFL1, CGA, CHAC2, CHM, CITED2, CLPTM1, CMKLR2, COX20, CPVL, CREG2, CRYAB, CSRP2, CTSL, CTSLP8,
CXCL16, CXCL8, CYFIP2, CYP1B1, CYSRT1, CYTL1, DDX60, DEGS1, DHRS3, DHX9, DIO2, DOK7, DSEL, DUSP1, DUSP2, ECT2, EDIL3, EDN1, EGR1, EGR2, EGR3, EID3, ELF3, EML1, ENO1,
EPHX1, ERAL1, ESF1, ETNK1, FENDRR, FERMT2, FLJ36848, FOS, FOSB, FOXF1, FOXQ1, FSTL3, FUS, FZD10, GADD45B, GDA, GINS4, GLIPR1, GLP2R, GNL3L, GPNMB, GPR183, GPR87, GPRC5A, GTF2H2C,
GTF2I, GUSBP3, H2BC4, HERC5, HES1, HES4, HGS, HNRNPH1, HSP90AB1, HSPBP1, ID2, ID3, IFIT1, IFIT2, IFIT3, IGFBP3, IK, IL32, INO80E, INSL4, ISG15, ITGA7, JOSD2, JUN, KCTD12,
LINC00400, LINC00472, LMAN1, LOC100130476, LOC100288968, LOC100289333, LOC100289775, LOC100505497, LOC100505937, LOC100506266, LOC100506295, LOC100506661, LOC100506935, LOC100506941, LOC100507263, LOC100507375, LOC100510649, LOC102546294, LOC114224, MAGEA1, MALAT1, MANEA, MCL1, MEFV, MET,
MIR155HG, MIR21, MIR30C2, MMP12, MPPED2, MRTO4, MT-ATP6, MT-CO1, MT-CO3, MT-ND2, MT-ND6, MX1, MXRA5, MYL12B, MYL9, MYOCD, NAA50, NABP2, NBPF20, NCF2, NFKBIZ, NPTX1, NRG4, NUP58, OASL,
OGDH, OLR1, OPHN1, OSTM1, PA2G4P4, PCDHAC2, PCGF1, PDE2A, PDLIM7, PLK1, PMCH, POR, PPIF, PRPF6, PTGES, PTGS2, RAB5C, RBM42, RHOB, RIGI, RNFT1, RRN3, RXYLT1, S100A13, SAMD9,
SCAMP1, SCG2, SECTM1, SERTAD1, SF3B4, SI, SLC12A7, SLC16A6, SLC27A4, SLC35E3, SLC38A5, SLC52A2, SLC71A3P, SLC7A11, SLCO1C1, SNAI2, SPHK1, SPTBN2, SRPRA, SRSF2, STIP1, TAGLN, TBXT, TDG, TGS1,
THBS1, TM4SF1, TMEM165, TMPRSS3, TMT1B, TNFAIP3, TNFRSF12A, TOB1, TP53I3, TPM4, TPRA1, TRAPPC1, TRIM23, TRMT2B, TUBB2A, UBXN11, UHMK1, VMP1, WASHC4, WDR6, XRCC2, YOD1, YTHDF3, YWHAE, ZBED1,
ZNF431, ZNF480, ZNF597, ZNF675

Down-regulated or lower (346):
TSPAN5 GLYR1 PSD3 IDI1 GPM6A LIPG AARS1 DSC2 LTBP2 VLDLR HLX PCOLCE2 LPIN1 GPC5 SAMD13 HRES1 GABRG2 STC2 KIFAP3 GATAD2B LMO4 ISL2 FUT1 TMEM231 H1-0
LYRM1 FBXL4 TMEM170B LOC284561 REEP1 TJP1 ZEB1-AS1 LARP6 USP3 CLIC3 LETMD1 DPY19L2P2 CRELD1 FGFBP1 PRKCI KDM1A TGIF2 NPM3 DAB1 ESCO1 LINC00467 ADGRL2 PDK1 CSPG4 C5
PABPC4L ARHGAP12 C1orf74 TIPE1 APEX2 SNHG1 PCSK9 HK2 UNC5B TRAPPC6A GCOM1 LOC100288693 LOC100506325 NRTN MAP3K21 RDM1 FABP3 ALDH6A1 C22orf39 JMY ZC3H6 RASA4 ZNF766 MNT SLC22A15
SERTM1 LOC554207 CREB3L4 FLJ32255 MSMO1 ATF6B NOA1 ENOX1 ZNF532 LOC286437 GAGE12I MNS1 SLAIN1 HSPA5 PHF13 RAD54L MSRB2 NDRG1 FAM24B CLCN6 TBX15 CHAC1 OSCAR ANTXR2 NIBAN1
SPARCL1 ADIRF LOXL1-AS1 OSBPL6 GPD1L IL20RB PRR16 PCOLCE SEMA3A KYAT3 VRTN COPG1 PPARG BRD3 PAX6 H1-5 MAOA PAQR8 KIAA0040 MKX HSD17B7 SRPX CLK1 LOC100505730 RAB33B
RUNDC3B TXNDC16 MAN1A1 TMEM47 FKBP1B HASPIN BICRAL SDR16C5 UCN HES6 LOC100508591 HERPUD1 WWC3 SLITRK4 METTL2B C1ORF134 TOX2 LINC00339 PPL GPX3 LRP4 GAGE12C MEF2C ELOVL6 ARG2
LAMB1 UGCG SDHAF4 WIPI1 PLSCR4 LOC100505712 CIRSR SLC39A11 SH2B3 OLMALINC KRT14 PLCL1 SPRY2 EEIG2 SLC67A1 LGSN FRMD3 CSNK2A2 ACAD11 LOC100507248 GLUD1 IGF2BP2 FADS1 INPP4B FAM229B
MOB1B MAP1B ERRFI1 FANCE LAMP3 THNSL1 TCF15 NUPR1 ZNF251 LOC100510175 MORN4 SEPTIN1 LOC100289610 PTGR2 PRKX NR3C2 STXBP1 HSPBAP1 SUDS3 INSIG2 SNHG8 PCYOX1L GAGE12E LOC100506057 BBC3
LRBA MAP7D2 BGN IDH1-AS1 ARHGAP19 KIF21A PTX3 ASNS CTH LMNB1 ANO3 PCK2 UBE2R2 LINGO2 TBC1D4 MRAP2 LCN2 DHCR24 TM7SF2 GAGE3 FHOD3 SPINK4 TGFBR3 FST PCED1B
GFPT2 MXI1 LOC100132891 STAC LPAR1 ETV5 DUSP6 DLG4 ALDOC MAL2 EIF3J-DT KIF15 KIAA1549 CXCL1 NOG IL17RD PELI2 SLC35E2A PDGFC GAGE5 CCNB1IP1 INHBE WDR76 CCL2 CAMK4
LOC103344931 PDIA4 CDH13 BRD1 ACSL1 TAFA2 LOC285074 HMGCS1 ANKRA2 NELL2 TC2N HMGCR HYOU1 SMIM1 TRIB3 PNMA2 CFAP263 GNAZ NUDT3 RAB26 CLK2 PDE10A LINC01133 GRB14 PCSK1
SMAGP NCR3LG1 RMI2 PAN2 S100P DMBT1 AIF1L ZBED2 BEX2 ECM2 SYT17 OIP5-AS1 FGF21 SESTD1 HOTAIR LSS CEBPG SOX9 MALL AMFR SLC43A1 OPLAH ERLIN2 FDFT1 JMJD1C-AS1
RUMY4 STARD4 GGPS1 TRIB2 LOC100505971 CFH JAG1 PHGDH ALPK2 IFI44L BAHD1 ALDH1L2 ACSS2 MAP2 ERFE COL9A3 FBN2 LURAP1L GAGE8 TMEM187 BOLA1 ANKRD36 LINC00324 STK32B CDT1
APOLD1 SESN2 CAMK1D CEP57 MIR100HG RNF41 LOC100288092 TSLP ZSWIM9 EPB41L4A-AS1 KIAA1958 GOLGA5 TSHZ2 LRRC73 ZDHHC23 SPOCK3 MTMR11 ASAP2 DDIT3 ANKRD27 LINC00473

Study: GSE23103
